trichostatin A-2330
Homo sapiens, Harmonizome dataset CMAP Signatures of Differentially Expressed Genes for Small Molecules

Set type: small molecule perturbation
Association: gene-small molecule associations by differential expression of gene following small molecule perturbation
Measurement: gene expression by microarray

Increased expression (99):
AAMDC, ACSBG1, ACSF2, ADM, AHNAK2, ANG, ANGPTL4, ARMCX2, CAVIN1, CCNA1, CDKN2D, CLGN, CORO1A, CSRP2, CXADR, CYLD, CYP46A1, DHRS2, DLX2, DNAI7, DNAJC12, DNAJC6, DPYSL4, EFNB3, ELOVL4,
ETV5, FKBP1B, FLRT3, FYN, GABARAPL1, GEM, GLDC, GLRX, GLS, GMPR, GRK5, HEY1, HOXA1, IFIT1, ITM2C, JAG1, KIAA0513, KIF21B, LIMA1, LYST, MAP1A, MAP1B, MAPRE2, MMD, NEAT1,
NEDD9, NME5, NXPE3, OASL, PADI3, PBXIP1, PCDH9, PIK3CD, PRPH, RAI2, RASGRP2, RGL1, RGS2, RNASE4, RPL3L, RPS6KA5, RTN2, RUNDC3B, S100A7, S100A8, SAT1, SELENOP, SERPINB5, SERPINB9, SERPINI1,
SH3GL3, SHFL, SIRT4, SLC17A7, SLC26A2, SLC30A3, STK17A, STON1, SYT11, TBXA2R, THEMIS2, TRIM2, TUBA4A, TUFT1, TXNIP, ULBP2, VIPR1, WDR19, WIPI1, ZBTB18, ZCCHC24, ZDHHC11, ZNF10, ZNF204P

Decreased expression (100):
ACKR3, ACVR2B, ADGRA3, ADNP, ALOX12P2, AP5S1, ARHGEF5, BANP, BCAR3, BRINP3, CALHM2, CASD1, CBFA2T3, CCND1, CCNO, COIL, CTCF, CXCL12, CYP20A1, CYP26A1, DHX35, DKK1, EGR3, ERMAP, ERN2,
FJX1, FOXA1, FOXC1, GABPB1, GATA3, GPR87, GTF2I, GUCY1B2, HIRIP3, HTR1E, IL15RA, INHBB, INPPL1, IRS1, IRX4, IRX5, ITPKB, ITPKC, KEAP1, LRFN4, LUC7L2, LY6G5C, MEPCE, MSL1, MYC,
NFKB1, NPY1R, NRIP1, NSD1, NUAK1, P2RY6, POGK, PPAN, PPRC1, PRR15L, PRRG4, PUS1, RASGRP1, RBM23, SEMA4C, SETD1A, SETD1B, SFMBT1, SH2D4A, SLC29A2, SLC6A14, SMG9, SREK1, SRSF4, STC2,
TDRD3, TGFB3, TLCD3A, TMA16, TMEM268, TRIB3, TRIM8, TRPS1, TSKU, UBTF, UBXN8, VPS54, XBP1, YJU2, ZBED1, ZBTB14, ZCWPW1, ZFHX3, ZHX2, ZIC1, ZNF280D, ZNF282, ZNF586, ZNF692, ZNHIT2
